Organism: Homo sapiens
Source: Enrichr library RNAseq Automatic GEO Signatures Human
Set type: genes differentially expressed between conditions of a GEO RNA-seq study

Up-regulated or higher (250):
ABAT, ABHD3, ABLIM2, ACSS1, ACTL6B, ADAM22, ADCYAP1R1, ADD3, ADGRB3, ADGRV1, AKR1C1, AMER2, ARHGAP11A, ASCL1, ASXL3, BCL2, BLM, BRINP3, BRIP1, BRSK2, BSPRY, BUB1B-PAK6, C1QL4, C2CD4C, CACNG4,
CAMK2A, CBX2, CD9, CDC25B, CDC45, CDK1, CDK5R1, CDKN1B, CELF5, CENPI, CFAP73, CITED1, CKB, CKMT1B, CLSPN, CPLX2, CPNE2, CRACD, CRB1, CTD-2116N17.1, CXCR4, CXXC4, CYP4F24P, DCX, DHFR,
DNER, DSCAM, DUSP16, EDNRB, EEF1GP1, EFNB3, EGFEM1P, ELAVL3, ELAVL4, ELFN1, EPHB1, EPPK1, F3, FABP7, FAM13C, FAM181B, FANCI, FAXC, FGD3, FGFBP3, FGFR3, FKBP1B, FOXD4L4, FREM2, FUT9,
FXYD7, GABRG3, GADD45G, GAP43, GCH1, GLDC, GLUL, GNG2, GPM6A, GPM6B, GPR19, GPRC5B, GUCY1A1, GUCY1B1, GYS2, H2AC12, H2AC25, H2AC4, H2BC11, H3C13, H3C6, H3C8, H4C1, H4C14, H4C15,
H4C8, HAP1, HAS3, HES6, HIP1, HMGB1, HOPX, HSFX2, ID3, ID4, IGSF9B, IQGAP2, ITGA9, JPH4, KCNC1, KCNIP4, KCNQ2, KIF23, KIF4A, KIF5A, KRT8P48, LA16C-306E5.2, LBR, LGI4, LILRA6,
LMNB1, LONRF2, LRRC3B, LRRC8B, LRRC8D, LRRTM2, LYPD1, MAP2K6, MAPK15, MBNL3, MCF2L, MGAT5B, MIR9-1HG, MMP16, MREG, MXD3, MYBPC2, MYO16, MYT1, NASP, NDP, NEURL1B, NLGN4X, NNAT, NR4A1,
NRXN1, NRXN2, NUAK2, NUP210, PAG1, PAPLN, PAQR4, PARP1, PBK, PCDH20, PCDH9, PDGFRA, PDLIM3, PHLPP1, PIF1, PITPNC1, PLEKHG1, PLPPR1, PLPPR5, PM20D2, PNRC2, PODXL, POTEM, PPP1CB, PPP2R2B,
PROM1, PSD, PTN, PTPRO, PTPRZ1, RAB33A, RAB3C, RAMP3, RAPGEF4, RFX3, RNF2P1, RP1-228P16.7, RP11-253M7.3, RP11-290L1.4, RP11-371A22.1, RP11-673C5.1, RP11-6K23.1, RP5-916O11.3, RPL17P19, RPL7AP25, RTKN2, RYR2, SCN1A, SCN3A, SEPTIN14P12,
SEZ6L, SHANK3, SHC3, SHMT1, SLC12A2, SLC17A8, SLC35F1, SLC40A1, SLCO5A1, SLIT1, SLITRK2, SMC4, SNN, SORCS3, SORL1, SOX11, SOX18, SOX2, SOX21, SOX5, SOX8, SPATA6, ST8SIA3, ST8SIA4, STARD9,
STMN1, STMN4, SYBU, SYT13, TCF19, TCIM, TFPI2, THSD7A, TMEM132E, TMEM169, TOX3, TTBK1, TTYH1, UHRF1, UPK3BL1, VAX2, VRK1, VXN, WSCD1, ZC3H12C, ZNF257, ZNF367, ZNF649, ZNF736, ZWINT

Down-regulated or lower (250):
RP11-140L24.4, PDGFRB, LASP1, MMP28, PARVA, NLRP10, MXRA8, MAMDC2, ARSB, SERPINH1, KIAA1614, CHI3L2, SELENOM, TACSTD2, ITIH5, TXNDC5, PCDHGA10, NDRG1, PLN, ARHGAP24, SLC28A3, KRT7, MGAT1, SLC6A6, OVCH2,
PHLDA2, FSTL1, ARMCX2, TIMP1, CBR1, HEG1, ASS1, GOLGA8N, COL12A1, OR5P3, ISLR, SLC44A2, C1S, AK4, POSTN, DCAF12L2, PPP3CA, ECM1, MSX2, MYH11, COL9A3, ANXA2P2, RIMS1, P3H1, SLC9A5,
MFAP4, TNFRSF10D, COL1A2, ADCY7, EOGT, KLHL4, OLFML2B, CDC42EP1, HMCN2, CCDC80, GJB2, DSG2, OLFML3, C1RL, PALM2AKAP2, BMP4, SSPN, DSE, SPTBN4, AVEN, PKNOX2, AHNAK2, NRG1, GLT8D2, ERG,
MFAP5, ARHGAP1, EDIL3, BMS1P21, MEGF6, ADSS1, CYB561A3, CDYL2, PLAUR, COL8A1, WNT2, B3GNT9, SMYD3, TBX3, FGF11, COPZ2, RP11-507K12.1, TSPAN9, LARGE1, ME3, RDH10, CHD3, ACVR1C, PWWP3B, H4C16,
PERP, SCARF2, COL8A2, NCF2, PVALB, ANXA2, MARVELD1, MYO1E, AC027612.6, CHRD, GIPC2, POTEH, PDLIM4, KRT23, EPDR1, ARL4D, ADAMTS12, RAB15, THBD, SPOCK1, SDC1, LAD1, RP11-632K20.2, CYGB, IGFL3,
ADRA2A, B4GALT7, GPR68, RASGRF2, AFAP1L1, PSAT1P1, APBA1, CSF2RB, WNT5B, RASGEF1A, HSPG2, C5orf46, C11orf24, PPM1H, PAPPA, MYL9, COL10A1, DSP, OR5E1P, MAN1A1, VASN, SGMS2, CPNE9, TBC1D2, BFSP1,
RCAN3, NBL1, FAM50B, CALB2, SLC16A3, AC007192.4, EPS8L2, FOXL1, MMP8, ADAMTSL5, SH3GL3, CALY, ADAMTSL1, FAP, ABLIM3, MMP14, TTC4P1, TENM2, IL4R, TUSC1, SVEP1, HTR2A, STAC, MFAP3L, ADAMTSL4,
LTBP2, DCN, GALNT10, CCN4, FOXP1, ANXA2P3, TGFB2, LOXL2, ADAMTS1, CHCHD4P5, CALHM6, ACTG2, DAAM2, GALNT13, HSD17B7P2, THBS1, PPME1, VDR, NALF1, GDPD5, CHSY3, RP11-402P6.12, GRAMD2B, PLOD2, EFHD1,
SEC16B, NGF, AHR, MYO1D, KDELR3, ITIH3, MICAL2, SERPINH1P1, LMO7, RPL23AP25, STARD5, INPP4B, ALOX5AP, JCAD, GALNT5, ADAMTS14, RNASE4, C1orf198, TMEM151A, SRPX2, SERPINA9, RARG, MMP24, INHBA, KISS1,
BNC2, BEAN1, CHD5, CALHM5, RAB3B, HECW1, SLC2A10, RP11-887P2.3, C1orf216, TGFBI, TRIM55, XKR8, FZD8, GDF5, FN1, PITX2, ERICH5, TPCN1, LRP1, MLH3, CTF1, HMCN1, JUP, EXTL1, TRNP1

Set: Mutated C9Orf72 Increased Neurotoxicity GSE142730 1
Study: GSE142730
